Organism: Mus musculus (genes given as human orthologs)
Source: Harmonizome dataset RummaGEO Drug Perturbation Signatures
Set type: drug perturbation
Association: gene-drug perturbation associations by differential expression of gene following drug perturbation
Measurement: gene expression by RNA-seq

Increased expression (1248):
A3GALT2 AAK1 ABCA1 ABCA2 ABCA5 ABCA7 ABCD1 ABHD2 ABHD3 ABHD4 ABTB1 ACAD10 ACAP2 ACE ACOX3 ACP2 ACSL4 ACSS2 ACVR1 ADAM10 ADAMTS4 ADAMTS7 ADAR ADARB1 ADD1
ADD2 ADGRA1 ADGRL2 ADSS1 AEBP1 AFAP1 AFF1 AFF2 AFF4 AGAP1 AGBL5 AGPAT4 AGRN AHNAK2 AK1 AK3 AKAP13 AKAP9 AKT3 ALCAM ALDH1L1 AMPD3 ANG ANKFY1 ANKH
ANKRD12 ANKRD17 ANO1 ANO3 ANO6 ANTXR1 ANXA7 AOX1 AP2B1 AP3B1 AP3M2 AP3S1 AP5Z1 APAF1 APBB1 APBB2 APLP2 APP ARAP2 ARC ARFGAP3 ARHGAP18 ARHGAP23 ARHGAP27 ARHGAP28
ARHGAP35 ARHGAP42 ARHGAP44 ARHGEF12 ARHGEF19 ARHGEF3 ARID1B ARID4B ARID5B ARL5B ARMCX1 ARNT2 ARRDC3 ARSB ASAH2 ASAP1 ASAP3 ASPM ASS1 ATF3 ATF7IP ATG12 ATG13 ATG14 ATG2A
ATG9B ATOSA ATOSB ATP13A2 ATP13A4 ATP1A1 ATP2B1 ATP6AP2 ATP6V0A1 ATP6V0A4 ATP6V0D1 ATP7B ATP9B ATXN1 AVIL AVL9 AZIN2 B3GNT3 B4GALT1 B4GALT5 BACE1 BACE2 BACH2 BAMBI BATF2
BAZ2B BBC3 BCAS3 BCKDHA BCL2L11 BCL6 BHLHE40 BLTP1 BMF BMP1 BMP2 BMPR2 BNIP3L BSDC1 BST2 BTC BTG2 C1QTNF1 C2CD3 CACNB3 CALCOCO1 CALU CAMK1D CAMK2B CAPN5
CAPZB CARHSP1 CASTOR2 CBL CBLB CBLN2 CCDC157 CCDC186 CCN3 CCN5 CCN6 CCNG1 CCNG2 CCNI CCPG1 CCSER2 CD109 CD1D CD274 CD276 CD44 CD68 CD80 CD81 CD99L2
CDC14A CDC42BPG CDH19 CDK19 CDKN1A CELF5 CEMIP CEMIP2 CENPF CEP120 CEP170B CEP350 CEP97 CERCAM CERK CGREF1 CHD2 CHD4 CHD6 CHD9 CHDH CHIT1 CHMP1B CHST11 CIBAR2
CILK1 CISH CKAP2 CKB CLIP2 CLN8 CLSTN1 CLTC CLU CMPK2 CMTM3 CNKSR3 CNNM2 CNP CNPPD1 COL18A1 COL20A1 COL4A5 COL4A6 COL6A1 COL6A2 COL7A1 COL9A3 COPA COPB2
CP CPD CPE CPEB4 CPPED1 CPT1A CREB3L2 CREB5 CREBBP CREBL2 CREBRF CSAD CSNK1G1 CTNNA1 CTNNB1 CTNND1 CTNS CTSA CTSB CTSD CTSL CTSO CTTNBP2NL CTXN1 CUL7
CUX1 CX3CL1 CXCR4 CYP2U1 CYP4V2 DACH1 DBN1 DCAF6 DCAF8 DCTN1 DCXR DDR1 DDX6 DEDD2 DENND2C DENND3 DENND4C DENND5A DGKA DGLUCY DHX57 DHX58 DIO2 DIP2C DLGAP2
DMPK DMRTA1 DMTF1 DNAAF9 DNAH10 DNAI2 DNAI4 DNAL1 DNM3 DNMT3A DOCK10 DOCK4 DOP1B DPYD DST DSTYK DTNA DTX3L DTX4 DUSP1 DUSP10 DUSP16 DUSP18 DUSP4 DYNC1H1
DYRK1B DYRK3 DZIP1 ECE1 ECM1 EDA2R EDIL3 EEF2K EEIG1 EEIG2 EFCAB6 EFHD1 EFNA4 EGR1 EGR2 EI24 EIF2AK2 EIF2AK3 ELF1 EMILIN1 ENTPD7 EP300 EPHB3 EPHB4 EPHX1
ERBB3 ERBIN ERCC5 ESPN ESYT1 ESYT3 ETV1 EVI2A EVPL EXOC4 EXOC6B EZH1 F13A1 FAABTP FAM110C FAM114A1 FAM117B FAM13A FAM168A FAM171A2 FAM171B FAM180A FAM20C FAM234A FAS
FAT1 FBXL20 FBXO11 FBXO31 FBXO32 FBXW4 FBXW9 FCHO2 FCHSD1 FGD3 FGD4 FGF17 FGF2 FGFR1 FHIP2A FKBP14 FLRT3 FLT1 FN1 FNDC10 FNDC3A FNDC3B FNIP1 FNIP2 FOS
FOSB FOXC2 FOXN3 FOXO3 FOXO4 FRAT1 FRAT2 FRMD4A FRMD8 FRRS1 FRYL FUCA2 FUT8 FXYD1 FZD3 FZD7 GAA GAB1 GAB2 GABARAPL1 GADD45A GALC GALNT15 GALR2 GAS2L3
GAS7 GATAD2B GCNT1 GDPD2 GDPD5 GFPT1 GFRA1 GGCX GLA GLG1 GLIPR1 GLIS3 GLMP GLP1R GM2A GNA15 GNB4 GNB5 GNE GNPDA1 GNS GOLGA3 GOLGB1 GOLPH3L GP1BA
GPA33 GPER1 GPNMB GPR107 GPR137B GPR146 GPRC5B GPRIN3 GPSM2 GREB1 GRM4 GRN GSAP GSE1 GSK3B GTSE1 HBP1 HDAC9 HECA HEG1 HELZ HELZ2 HERC2 HERC6 HES6
HEXB HID1 HIPK1 HIVEP2 HK1 HMCN2 HOMER3 HOOK3 HS1BP3 HSD17B11 HSPA2 HSPG2 HTRA3 HYAL1 IDH1 IDS IDUA IER5 IFI27L2 IFI35 IFIH1 IFNAR1 IFNGR2 IFT122 IFT172
IFT46 IGF2BP1 IGF2R IGSF11 IGSF3 IKBKE IL17RB IL17RD IL7 INAVA INF2 INHBB INKA2 INPP4A INPP5D INSYN1 IP6K1 IQGAP1 IQSEC2 IRF2BPL IRF7 IRF9 IRGQ IRS2 IRX1
IRX2 ISG15 ITFG1 ITGA2 ITGA5 ITGA8 ITGB4 ITGB5 ITGB8 ITM2B ITM2C ITPR2 ITPR3 ITPRID1 JAG1 JARID2 JMJD1C JMY JUNB JUND JUP KALRN KANSL1 KANSL1L KAT6A
KAT6B KAZALD1 KCNE5 KCNH5 KCTD10 KDM2A KDM3A KDM4A KDM5A KDM5B KDM6B KDM7A KDSR KHNYN KIAA0040 KIAA1549 KIDINS220 KIF13B KIF26B KIF9 KITLG KLC3 KLC4 KLF13 KLF3
KLF4 KLF9 KLHL24 KLHL26 KLK7 KLRG2 KMT2A KMT2C KMT2E KMT5B KRT13 KRT15 KSR1 L3MBTL3 LAMA5 LAMB1 LAMC1 LAMP1 LAMP2 LBP LGALS3BP LGALS9 LGMN LHFPL2 LIF
LIPA LIX1L LNPEP LPIN1 LPIN2 LPP LRBA LRIG2 LRP1 LRP10 LRP11 LRPAP1 LRRC75B LRRN4CL LTB4R LTBP3 LURAP1L LXN LYST LZTFL1 LZTR1 MAB21L3 MACF1 MAF MAGED1
MAGED2 MAML3 MAN1C1 MAN2B1 MAN2B2 MANBA MAP1LC3B MAP4K4 MAPK8IP1 MAPKAPK3 MAPKBP1 MARCHF4 MARF1 MASP1 MAST4 MATN2 MBOAT2 MBTD1 MDM2 MDM4 MECP2 MED12 MEF2C MEGF10 METTL27
MEX3A MFGE8 MFSD1 MFSD11 MFSD6 MGAT3 MGAT5 MGST1 MID2 MIMS2 MINDY2 MKRN1 MLEC MMP11 MMP14 MMP28 MNT MOB3B MOSPD1 MOV10 MPP1 MPPE1 MPZL1 MRAS MRC2
MROH1 MSN MTCL2 MTMR11 MTSS1 MTTP MTURN MTUS1 MUC15 MVP MX1 MXD1 MXD4 MXI1 MXRA8 MYH1 MYH9 MYLIP MYO10 MYO18A MYO1E MYO5B MYO6 N4BP1 NAA80
NACC2 NATD1 NAV1 NAV2 NBEA NBL1 NBR1 NCEH1 NCK2 NCKAP5L NCOA2 NCOA3 NCOR2 NDFIP1 NDRG1 NDRG4 NECTIN4 NEK5 NEO1 NF1 NFAT5 NFATC1 NFE2L1 NFE2L2 NFKBIA
NGFR NHERF2 NHSL1 NHSL3 NIPAL3 NIPBL NLGN2 NLRC5 NLRP10 NOCT NOTCH1 NOTCH2 NOXA1 NPC1 NPSR1 NPTX1 NR2C1 NR2C2 NREP NRIP1 NRK NT5E NUB1 NUCB1 NUMA1
NUMBL NWD1 OAS3 OGA OLFM1 OPHN1 ORAI2 OS9 P2RX4 P2RX6 P2RX7 P3H1 PADI1 PADI2 PAK1IP1 PALM2AKAP2 PAQR7 PAQR8 PARD3B PARP10 PARP11 PARP12 PARP14 PARP4 PARP9
PBX1 PBXIP1 PCDH1 PCDH17 PCDH18 PCDH7 PCDHGA4 PCDHGC3 PCMTD1 PCMTD2 PCNX1 PCYOX1 PCYT1B PDCD4 PDE1B PDE5A PDGFRA PDGFRB PDZD7 PEAK1 PELI3 PERP PGAP1 PGPEP1 PHLDA3
PHOSPHO1 PIERCE1 PIEZO2 PIK3IP1 PIK3R1 PIK3R3 PIM1 PITPNC1 PITPNM1 PLA2G2E PLA2G7 PLAG1 PLAT PLCD3 PLCG1 PLCG2 PLCH2 PLD1 PLD2 PLD3 PLEKHA5 PLEKHA7 PLEKHM1 PLEKHM3 PLEKHN1
PLK2 PLSCR4 PLTP PLXDC1 PLXNA1 PLXNB2 PLXNB3 PLXND1 PMAIP1 PMEPA1 PNPLA2 PNPLA7 PNRC1 POLK PON3 PPARGC1A PPM1H PPP1R1C PPP1R9B PRAG1 PRICKLE2 PRKCB PRNP PROS1 PRR13
PRRC2B PRRC2C PRRG4 PRSS22 PRSS37 PRUNE1 PRUNE2 PRXL2C PSAP PSMB8 PSRC1 PTGFRN PTGS1 PTK2B PTK7 PTP4A3 PTPN13 PTPN14 PTPN7 PTPRM PTPRS PTTG1IP PXDN PXYLP1 QPCT
QSOX1 RAB11FIP4 RAB27B RAB31 RAB43 RAB5B RABGAP1L RAI2 RALGDS RAP2B RAPGEF3 RASA2 RASGEF1A RASSF8 RB1 RB1CC1 RBFOX2 RBL2 RBMS3 RBP1 RDH10 REEP3 RELL1 REPS2 RESF1
RFX5 RFX7 RGS12 RGS2 RHBDF2 RHOQ RIGI RIN2 RLBP1 RMND5A RNASE4 RNASEL RNF103 RNF122 RNF128 RNF152 RNF169 RNF213 RNF217 ROBO3 RPS6KA3 RSAD2 RSF1 RTP4 RUFY2
S100B S1PR2 SACK1H SAMD12 SAMD14 SAMD9L SASH1 SBK3 SBNO2 SCAI SCAMP1 SCARA5 SCARB2 SCMH1 SCML4 SCN1B SCPEP1 SCRN1 SDC3 SEC14L2 SEC14L5 SEC16A SEC23A SEC24D SEC31A
SECISBP2L SELENON SELP SEMA3B SEMA5A SEMA6A SEMA6C SEPTIN5 SERINC1 SERINC3 SERINC5 SERPINE2 SESN2 SESN3 SESTD1 SETD2 SFT2D2 SGK3 SGPL1 SGSH SGSM2 SH3BP2 SH3GLB1 SH3PXD2A SH3PXD2B
SHC1 SHISA4 SHROOM2 SHROOM4 SIAE SIDT2 SIK1 SKI SKIL SLC12A6 SLC15A3 SLC16A10 SLC17A5 SLC18A1 SLC19A2 SLC1A2 SLC22A23 SLC26A1 SLC26A2 SLC27A1 SLC29A3 SLC29A4 SLC2A13 SLC2A9 SLC35E3
SLC37A3 SLC38A10 SLC38A6 SLC38A8 SLC38A9 SLC3A1 SLC40A1 SLC43A2 SLC49A4 SLC4A11 SLC4A2 SLC66A3 SLC6A4 SLC6A6 SLC6A8 SLC8B1 SLC9D1 SLIT2 SMAD3 SMAD6 SMCR8 SMIM14 SMTNL1 SNN SNTB2
SNX29 SNX30 SNX33 SORCS2 SORD SORL1 SOX4 SOX5 SOX9 SP100 SPAG9 SPEN SPHK1 SPMIP2 SPP1 SPSB1 SPTAN1 SPTBN1 SPTY2D1 SQSTM1 SRGAP1 SRGAP2 SSC5D SSH1 ST3GAL3
ST6GAL1 STAB1 STARD9 STAT1 STAT2 STAT3 STAT5A STEAP3 STK11IP STK36 STOM STOML1 STON2 SULF2 SUN2 SUSD6 SVIL SYN3 SYNE1 SYNE2 SYT1 SYT11 SYT17 SYT4 TANC1
TANC2 TAP1 TAP2 TAPBP TAX1BP1 TBC1D17 TBC1D8 TBC1D8B TCAF1 TCF7L2 TCIM TCIRG1 TCN2 TCP11L2 TCTN1 TCTN2 TDRD7 TECPR1 TENM3 TENT5A TEP1 TET2 TFAP2A TGFB1 TGFB3
TGFBI TGM2 THBS1 THBS2 THBS3 THRA THSD4 THSD7A TIAM1 TIAM2 TIMP2 TIMP3 TLE2 TLR3 TLR4 TLR6 TM7SF3 TMC6 TMEM106B TMEM127 TMEM132A TMEM140 TMEM151A TMEM158 TMEM178B
TMEM179 TMEM260 TMEM43 TMEM53 TMEM59 TMEM63B TMEM72 TMPRSS2 TMSB4X TNFRSF11B TNFRSF1B TNFRSF9 TNFSF10 TNIP1 TNKS2 TNR TNRC18 TNRC6B TNXB TOB1 TOM1 TOR1AIP2 TOR3A TP53BP2 TP53INP1
TP53INP2 TP73 TPP1 TRAF4 TRAFD1 TRIB1 TRIB2 TRIM11 TRIM21 TRIM25 TRIM56 TRIM7 TRIP12 TRNP1 TRPM4 TRPS1 TRRAP TSC22D1 TSHZ1 TSPAN7 TSPYL1 TTBK2 TTC17 TTC28 TTC3
TTYH2 TTYH3 TUBA1A TUBB TUBB3 TUBB4B TUBB6 TULP4 TUT4 TUT7 TWSG1 TXNDC16 TXNIP TYK2 UAP1L1 UBA7 UBE2H UBE2L6 UBE2R2 UBE4A UBE4B UBN2 UBR4 UGGT1 ULK1
USP18 USP19 USP22 USP32 USP35 USP54 UTRN VASN VCAM1 VDR VEGFA VEGFC VGLL4 VIPAS39 VMAC VPS13C VPS13D VSIR VTCN1 WASHC2C WDFY1 WDFY3 WDR19 WDR35 WDR45
WDR7 WDR81 WFDC3 WHRN WIPI1 WLS WNT6 WNT9A WWTR1 XAF1 XDH XPC XPR1 XRN1 YPEL1 YPEL2 YPEL3 YPEL5 ZAN ZBTB20 ZBTB38 ZC3HAV1 ZCCHC14 ZFAND2A ZFAND5
ZFC3H1 ZFHX3 ZFP36 ZFP36L1 ZFYVE1 ZFYVE26 ZFYVE27 ZKSCAN1 ZMAT3 ZMIZ1 ZNF219 ZNF292 ZNF319 ZNF385A ZNF462 ZNF516 ZNF608 ZNF655 ZNF704 ZNFX1 ZSCAN2 ZSWIM4 ZSWIM8

Decreased expression (1329):
AARS1, AASDHPPT, AATF, ABCE1, ABCF2, ABTB3, ACOT7, ACOT9, ACP1, ACSL5, ACTB, ACTG1, ACTL6A, ACTR1B, ADK, ADO, ADRM1, ADSL, ADSS2, AGPAT1, AGPAT5, AHCTF1, AHCY, AHCYL1, AHSA1,
AIMP2, AJUBA, AK2, AK4, AK5, AKAP8, AKR1B1, AKT1, ALDH18A1, ALDH1L2, ALDOA, ALG10, ALG13, ALG6, ALG8, ALYREF, AMOTL2, ANAPC15, ANAPC5, ANGPTL4, ANKRD1, ANKRD27, ANKRD49, ANLN, ANP32E,
ANXA3, AP1S1, AP2A2, AP2M1, APCDD1, APLN, AQP5, ARF6, ARGLU1, ARHGAP19, ARHGDIA, ARL6IP6, ARPIN, ASF1B, ASNS, ATAD2, ATAD5, ATF4, ATF5, ATG4D, ATIC, ATP10A, ATP23, ATP5F1A, ATP5F1B,
ATP5F1C, ATP5MC1, ATP5MC3, ATP5PB, AUNIP, AURKB, AZIN1, BAG2, BANF1, BARD1, BAZ1B, BCAT1, BCCIP, BCKDK, BCL2L1, BCL7C, BCLAF1, BEND3, BIRC5, BLM, BNC1, BOP1, BORA, BPNT1, BRCA1,
BRCA2, BUB1, BYSL, BZW1, C11orf98, C18orf54, C1orf174, C1orf21, C1QBP, C4orf46, C8orf76, C9orf40, C9orf85, CACTIN, CACYBP, CAD, CALM3, CALR, CAPRIN1, CAPZA2, CARM1, CARNMT1, CARS1, CASP3, CASP8,
CASP8AP2, CAV1, CAV2, CBX3, CBX5, CBX6, CCBE1, CCDC86, CCDC9B, CCNA2, CCND1, CCND3, CCNE1, CCNE2, CCT2, CCT3, CCT4, CCT5, CCT6A, CCT7, CCT8, CD53, CDC123, CDC25A, CDC45,
CDC6, CDC7, CDCA4, CDCA5, CDCA7, CDCA7L, CDK1, CDK16, CDK2, CDK2AP1, CDK4, CDK8, CDKN2D, CDR2, CDSN, CDT1, CDV3, CEBPG, CELF1, CELF2, CENPB, CENPH, CENPI, CENPN, CENPU,
CENPW, CENPX, CEP57, CEP76, CEP83, CFL1, CGAS, CHAC1, CHAF1A, CHAF1B, CHCHD4, CHCHD6, CHD1L, CHEK1, CHLSN, CHORDC1, CHTF18, CIAPIN1, CINP, CIP2A, CISD1, CISD2, CKS1B, CLDN12, CLPP,
CLSPN, CLUH, CMSS1, CNBP, CNIH1, CNN2, CNOT9, COA3, COIL, COL8A1, COPS3, COPS4, COPS7A, COPS8, COQ2, CPSF2, CPSF3, CPSF4, CPSF6, CREBZF, CRLF3, CRLS1, CSE1L, CSF1, CSK,
CSNK2A1, CSTF2, CTBP1, CTDSPL, CTH, CTPS1, CTU2, CUL1, CXCL12, CYB5B, CYC1, CYCS, CYP51A1, CYRIB, DARS1, DAZAP1, DBF4, DBR1, DCAF1, DCAF15, DCBLD2, DCK, DCLRE1B, DCPS, DCTD,
DCTPP1, DCUN1D2, DCUN1D5, DDX1, DDX11, DDX18, DDX20, DDX21, DDX27, DDX39A, DDX39B, DDX3X, DDX56, DEK, DEPTOR, DHFR, DHODH, DHPS, DHRS13, DHRS7B, DHX15, DHX33, DIAPH3, DIMT1, DIS3,
DKC1, DLK2, DLST, DNA2, DNAJA2, DNAJA3, DNAJB1, DNAJC11, DNAJC21, DNLZ, DNMT1, DOK1, DONSON, DPH6, DRG1, DRG2, DSCC1, DTL, DTWD1, DTWD2, DTYMK, DUSP5, DUSP9, DUT, DVL1,
E2F1, E2F2, E2F3, E2F4, E2F7, E2F8, EAF1, EARS2, ECT2, EEF1D, EEF1E1, EEF1G, EFNB2, EFTUD2, EHD2, EIF1AD, EIF1AX, EIF2B1, EIF2B3, EIF2B5, EIF2S1, EIF2S2, EIF2S3, EIF3B, EIF3D,
EIF3I, EIF3L, EIF3M, EIF4A1, EIF4A3, EIF4E, EIF4G1, EIF4G2, EIF4H, EIF5, EIF5A, EIF6, ELAC2, ELOVL1, ELP2, EMC6, EMD, EMG1, EML4, ENO3, ENOPH1, ENTPD6, EPB41L4A, EPHA2, EPOP,
EPRS1, ERCC6L, ERGIC1, ERH, ERI1, ERRFI1, ESCO2, ETAA1, ETF1, ETFB, EXO1, EXOC6, EXOSC1, EXOSC2, EXOSC7, EXOSC8, EZR, F2RL1, FABP5, FADD, FADS2, FADS3, FAM111A, FANCA, FANCB,
FANCD2, FANCI, FARSA, FARSB, FASTKD3, FASTKD4, FBL, FBXL14, FBXO48, FBXO5, FDPS, FDXR, FEN1, FEZ2, FH, FHL3, FIGNL1, FKBP11, FKBP4, FKRP, FMR1, FOXK2, FOXN2, FPGS, FSAF1,
FTSJ3, FXR2, G3BP1, GADD45GIP1, GALK1, GAPDH, GAR1, GARS1, GART, GATAD1, GATAD2A, GATM, GCAT, GCK, GCSH, GEMIN4, GEMIN5, GEMIN6, GEN1, GET4, GFM1, GID4, GINS1, GINS4, GJB3,
GLS, GMNN, GMPS, GNA11, GNL3, GNL3L, GOLT1B, GOT2, GPAA1, GPD2, GPHN, GPN1, GPN3, GPR149, GPS1, GPT2, GREM1, GRHL3, GRK2, GRK6, GRWD1, GSK3A, GSPT1, GSR, GSTCD,
GTF2A2, GTF3A, GTF3C2, GTPBP1, GTPBP10, GTPBP4, H1-1, H1-2, H1-4, H1-5, H2AC19, H2AC20, H2AC4, H2AX, H2AZ1, H3C1, H3C13, HARS1, HAS2, HASPIN, HAT1, HAUS5, HAUS6, HAUS7, HBS1L,
HCCS, HDAC10, HDGF, HEATR1, HEATR3, HELLS, HIRIP3, HMBS, HMGA1, HMGB1, HMGN1, HMGXB4, HNRNPA0, HNRNPA2B1, HNRNPAB, HNRNPC, HNRNPDL, HNRNPF, HNRNPK, HNRNPL, HNRNPR, HPRT1, HROB, HSP90AA1, HSP90AB1,
HSPA14, HSPA4, HSPA5, HSPA8, HSPA9, HSPBP1, HSPD1, HSPH1, HTRA1, HTRA2, HUS1, IARS1, IDE, IDH3A, IDI1, IFRD1, IFRD2, IL1RAP, IL33, IMMT, IMP3, IMP4, IMPDH2, ING5, INO80E,
INTS11, INTS5, INTS7, IPO11, IPO5, IPO7, IPO9, IRF2BP1, ISG20L2, ISY1, ITGA3, ITGA7, ITPA, JAGN1, JDP2, JPT2, KARS1, KAT2A, KBTBD8, KCMF1, KHDRBS1, KHDRBS3, KHSRP, KIF15, KLF16,
KLF2, KLHDC8A, KLHL22, KMT5A, KNTC1, KPNA2, KPNA3, KPNA6, KPNB1, KRAS, KRT80, KTI12, L2HGDH, L3MBTL2, LARP1, LBH, LBHD1, LBR, LCLAT1, LDHA, LDLR, LHFPL1, LIG1, LIN54, LIN7C,
LMNB1, LMNB2, LONP1, LOXL3, LRIG1, LRP8, LRRC47, LRRC59, LSM11, LSM12, LSM2, LSS, LTBP1, LTV1, LY75, LYAR, LYRM9, MACIR, MAD2L1, MAP1S, MAP2K3, MAPK6, MAPKAPK2, MAPKAPK5, MARS1,
MARS2, MAT2A, MAZ, MBD3, MBNL1, MBNL3, MCM10, MCM2, MCM3, MCM4, MCM5, MCM6, MCM7, MCMBP, MCPH1, MCRIP2, MDC1, ME2, MECR, MED14, MED18, MED22, MED30, MELK, MEMO1,
MEN1, METAP1, METAP2, METRN, METTL1, METTL16, METTL22, METTL3, METTL4, METTL9, MGME1, MID1IP1, MIER2, MIF, MINDY1, MINPP1, MIS12, MIS18A, MLLT1, MMADHC, MMGT1, MMS22L, MOGS, MORC4, MRE11,
MRM3, MRPL12, MRPL15, MRPL18, MRPL21, MRPL28, MRPL3, MRPL50, MRPL51, MRPL53, MRPS10, MRPS18B, MRPS27, MRPS30, MRPS7, MRTO4, MSANTD3, MSH6, MSMO1, MSTO1, MTA1, MTA2, MTAP, MTBP, MTHFD1,
MTHFD1L, MTHFD2, MTMR2, MTREX, MTRR, MYBBP1A, MYBL2, MYDGF, MYEF2, NAA10, NAA25, NAA40, NAA50, NACC1, NADK, NAF1, NANS, NAP1L1, NAP1L4, NARS1, NASP, NAT10, NBN, NCAPD3, NCAPG,
NCAPG2, NCAPH2, NCBP1, NCLN, NDC1, NDUFAB1, NDUFAF4, NDUFB10, NDUFB8, NDUFS7, NDUFS8, NEDD1, NEFL, NEIL3, NFIC, NGF, NHERF1, NHP2, NIBAN2, NIFK, NIP7, NLE1, NME6, NMT2, NOC2L,
NOC3L, NOC4L, NOL10, NOL11, NOL9, NOLC1, NONO, NOP10, NOP16, NOP2, NOP56, NOP58, NOP9, NPM1, NPM3, NR2F6, NRM, NSD2, NSL1, NSMCE4A, NSUN2, NSUN5, NT5C3B, NUBP1, NUCKS1,
NUCLEOLIN, NUDC, NUDCD1, NUDT19, NUDT21, NUDT3, NUDT5, NUF2, NUP107, NUP133, NUP153, NUP155, NUP160, NUP188, NUP205, NUP210, NUP35, NUP43, NUP50, NUP54, NUP62, NUP85, NUP88, NUP93, NUS1,
OAT, OAZ1, OBI1, ODC1, OIP5, OLA1, ORC1, ORC2, ORC3, ORC6, OTUB1, OTUD4, OTUD6B, OXNAD1, OXSR1, PA2G4, PABPC4, PAFAH1B2, PALB2, PALS2, PANK2, PAPOLA, PAPSS1, PARP1, PARP2,
PASK, PAXIP1, PBK, PCDH19, PCGF5, PCK2, PCLAF, PCNA, PDAP1, PDCD11, PDE12, PDLIM2, PDXP, PELP1, PES1, PFAS, PFDN6, PFKL, PFN1, PGAM1, PGAM5, PGK1, PGP, PGS1, PHB1,
PHB2, PHF19, PHGDH, PIGA, PIM3, PIN1, PKM, PKMYT1, PKP4, PLA2G4A, PLAUR, PLEKHA3, PLEKHH3, PLK4, PLPP2, PMF1, PMPCA, PMS1, PNO1, POLA1, POLA2, POLD1, POLD2, POLD3, POLE,
POLE2, POLE4, POLH, POLQ, POLR1A, POLR1B, POLR1F, POLR1G, POLR2C, POLR2E, POLR2H, POLR3E, POLR3G, POMGNT1, POP1, POP4, POP5, PPA1, PPAN, PPAT, PPID, PPIF, PPIH, PPIL1, PPM1G,
PPP1CA, PPP1R12C, PPP1R14B, PPP1R15B, PPP1R7, PPP1R8, PPP2CA, PPP4C, PPP5C, PPRC1, PRDX3, PRELID3B, PRIM1, PRIM2, PRKAR2A, PRKAR2B, PRKCI, PRMT1, PRMT3, PRMT5, PRMT7, PRPF19, PRPF31, PRPF4, PRPS1,
PSAT1, PSIP1, PSMA1, PSMA5, PSMB3, PSMC3, PSMC4, PSMD1, PSMD13, PSMD14, PSMD2, PSMD3, PSMD6, PSME3, PSMG2, PSPH, PTBP1, PTCD3, PTGES3, PTGS2, PTP4A2, PTPA, PTPN21, PUF60, PUM3,
PUS1, PUS7, PUS7L, PUSL1, PWP1, PWP2, PWWP3A, PYCR1, PYCR2, QTRT2, RAB1B, RAB26, RAB34, RAB3IP, RABL6, RACGAP1, RACK1, RAD18, RAD23A, RAD23B, RAD51, RAD51AP1, RAD51B, RAD51C, RAD54B,
RAD54L, RANBP1, RANBP3, RANGAP1, RAP1GDS1, RARS1, RBBP4, RBBP7, RBBP8, RBL1, RBM10, RBM14, RBM19, RBM3, RCC1, RCC1L, RCC2, RCL1, RDX, RECQL4, RER1, RFC1, RFC2, RFC3, RFC4,
RFC5, RFWD3, RHOA, RHOB, RHOBTB3, RIF1, RIN1, RIOX2, RMI2, RNASEH2B, RNF126, RNF168, RNF187, RNPS1, ROCK2, RPA1, RPA2, RPF2, RPL12, RPL13, RPL22L1, RPL27, RPL7L1, RPL8, RPP14,
RPP25L, RPP30, RPS13, RPS15A, RPS2, RPS6KA4, RPS6KB1, RRAS2, RRM1, RRM2, RRN3, RRP12, RRP1B, RRP8, RRP9, RRS1, RSL1D1, RTEL1, RTKN2, RUVBL1, RUVBL2, SAE1, SAMD1, SANBR, SAP25,
SARS1, SARS2, SART3, SCARB1, SCRIB, SDHB, SEH1L, SELENOH, SEMA3E, SENP3, SEPHS1, SEPHS2, SEPTIN11, SERBP1, SET, SETDB2, SF3A2, SF3A3, SF3B3, SF3B4, SFPQ, SFXN1, SGK1, SHCBP1, SHMT1,
SHMT2, SIGIRR, SIGMAR1, SIPA1, SKA1, SKA2, SKP2, SLBP, SLC19A1, SLC1A5, SLC25A10, SLC25A13, SLC25A3, SLC25A33, SLC25A4, SLC25A5, SLC29A2, SLC35A4, SLC35G1, SLC52A2, SLC6A15, SLC7A1, SLC7A5, SLF1, SLX1A,
SMARCA5, SMC2, SMC6, SMCHD1, SMCO4, SMG5, SMO, SMS, SMU1, SMYD2, SMYD5, SNRNP40, SNRPA1, SNRPB, SNRPD1, SNU13, SNX25, SNX5, SOCS1, SPC24, SPIDR, SPIRE1, SPOUT1, SPRYD7, SPTSSA,
SRF, SRM, SRPK1, SRRT, SRSF1, SRSF10, SRSF2, SRSF3, SRSF6, SRSF7, SRSF9, SSRP1, STARD7, STC2, STEAP1, STEAP2, STIP1, STK39, STOML2, STRAP, STRN4, STT3A, STYK1, SUCLG2, SUMO2,
SUMO3, SUPT16H, SUV39H1, SUV39H2, SUZ12, SYDE1, SYNCRIP, SYNGR2, SYS1, SZRD1, TAF5L, TAF6, TARBP1, TARDBP, TARS1, TARS2, TATDN2, TBL3, TCEA1, TCERG1, TCF19, TCOF1, TCP1, TDG, TEDC1,
TEDC2, TELO2, TEX10, TEX30, TFAM, TFAP4, TFDP1, TFRC, TGFBRAP1, THOP1, THUMPD1, TIAL1, TICRR, TIGIT, TIMCC, TIMELESS, TIMM50, TIMM8A, TIMP1, TINAGL1, TINF2, TIPIN, TK1, TKT, TM4SF1,
TMED1, TMED2, TMEM109, TMEM183A, TMEM200A, TMEM201, TMEM238, TMEM259, TMEM97, TMPO, TMT1B, TMX1, TNC, TNFRSF12A, TNK2, TNS3, TOE1, TOMM20, TOMM40, TOMM5, TOMM70, TONSL, TOP2A, TOPBP1, TPBG,
TPI1, TPM1, TPM4, TRA2B, TRAF7, TRIM27, TRIM28, TRIM37, TRIM47, TRIP13, TRMT2A, TRMT6, TRMT61A, TRNT1, TSEN15, TSEN2, TSEN34, TSFM, TSLIG3A, TSNAX, TSPAN4, TSR1, TSR2, TSSC4, TTC27,
TTC7A, TTF2, TTI1, TTLL12, TTLL4, TUBG1, TUBGCP3, TXLNA, TXNL1, TXNRD1, TXNRD2, TYMS, U2AF1, U2AF2, UACA, UBA2, UBE2D3, UBE2G2, UBE2M, UBE2N, UBE2S, UBE2T, UBE2V2, UBIAD1, UBL4A,
UBLCP1, UBQLN1, UBQLN4, UBR7, UCHL5, UCK2, UGDH, UHRF1, UMPS, UNG, UQCRC1, URB1, USP1, USP10, USP14, USP15, USP39, USP46, UTP15, UTP18, UTP4, UTP6, VAMP3, VAPA, VAPB,
VARS1, VASP, VBP1, VDAC1, VDAC3, VRK1, WARS1, WBP11, WDHD1, WDR1, WDR12, WDR18, WDR3, WDR36, WDR4, WDR43, WDR46, WDR5, WDR55, WDR74, WDR75, WDR76, WDR77, WRNIP1, WSB2,
WTAP, XPO1, XPO4, XPO5, XPOT, XRCC2, XRCC6, XTBD1, YARS1, YARS2, YBX3, YRDC, YWHAE, ZBTB35, ZC3H18, ZDHHC16, ZDHHC3, ZDHHC6, ZFP36L2, ZMYND19, ZNF213, ZNF280C, ZNF367, ZNF428, ZNG1A,
ZPR1, ZWILCH, ZWINT, ZZZ3

Gene set: GSE166315_1_v_4_docetaxel_mouse
empty vector rescued integrin î²3 kockout pymt bo1 cells treated dmso rep [b3ko strain background c57bl/6 murine breast cancer (luminal b like) {beta}3 knockout retroviral rescue (pmx) 24hr vs empty vector rescued integrin î²3 kockout pymt bo1 cells treated dtx rep [b3ko strain background c57bl/6 murine breast cancer (luminal b like) {beta}3 knockout retroviral rescue (pmx) 10nm docetaxel 24hr (RummaGEO, )
Study: GSE166315
Link: https://rummageo.com/term-search?q=GSE166315
